Set: Down-regulated Genes In Striatum Of Foxp1 KO Vs WT Mice GSE62718
Species: Homo sapiens
Database: Enrichr library HDSigDB Human 2021
Study: GSE62718
Set type: gene signatures collected for Huntington's disease research
Resource: https://www.hdinhd.org/

Genes (244):
ACVR1C, ASPHD2, THBS3, PTPN5, RASGEF1B, KCNH4, KCNJ2, PWWP2B, PLCXD1, SPINT1, RREB1, ARG2, FAM241A, SLC9A2, GPR42, DDX11L8, ARHGAP33, MTCL1, KIF17, ITGA9, PRRT4, CEP128, ARHGDIB, RAP1GAP, PARD6B,
FOXO1, INF2, ST8SIA3, ZNF467, TMPRSS9, TRAIP, ACTN2, ARC, ARID3B, SEMA3F, DDX12P, SERPINB1, DDX11, SLC6A6, NPAS4, ACVRL1, CABCOCO1, RPS12, KLHL1, DUSP1, COCH, ONECUT2, KCNA4, FBLN5, ACE,
ZNF385B, RFX2, RARG, ZBTB8A, SHB, TAGLN, TGFA, CNTNAP3C, EHBP1L1, ZFYVE28, KLC3, KCNT1, TBC1D8, XRRA1, AMZ1, NUCB2, MUC3A, FXYD2, RPE65, SPATA2L, MXD1, SH2D5, GMPR, DNAH1, ARHGEF15,
MYOM3, FAM222A, KRT9, PER1, DMKN, CYP2A13, DCC, RPS6KA4, IL2RB, EGR4, ISYNA1, C1QTNF12, COL17A1, EGR2, SLC38A8, NR4A1, RYR1, SEC14L1, FANCB, SAP25, FSBP, ACY1, B3GNT2, BBS9, NAB2,
HMCN2, RIC8B, RCN1, TDRP, VRK1, ASB11, JAG1, SORCS2, ACTN1, RGS11, DGAT2, AGTR1, RYR3, LINGO3, ARHGAP10, SPMAP2, GNB5, NMNAT3, EPB41, GCNT2, TRIM11, KRT10, CCDC88C, GPR155, KLF16,
PPP4R4, CA11, BCR, PTCH2, TMEM252, CCN1, ERF, DBP, ODF4, EFCC1, ST8SIA2, USP28, FBXL21P, HLA-DMA, RYR2, CHRM4, GPX6, RELN, SEZ6, CNTNAP3B, TESC, KCNIP2, FAM78A, VWA7, HIPK4,
HRH3, CDH8, LMO2, NECAB2, TPST1, STARD10, CASS4, STRN, PNP, CYP2A7, FOXP1, OACYLP, PPP1CA, IGSF9, SPRY2, TPD52L1, NR1D1, FBXO32, PRIMA1, GRB7, FLNA, CNTNAP3, SHISA2, TGFBR3L, CIART,
TTC34, DKK2, SMPD3, ITGA5, SLC26A5, CISH, FFAR3, IKZF3, MELK, CNR1, FAM228A, MUC3B, CLSPN, ZNF354A, GPRIN3, FBXL16, PHEX, FAM181A, ASB2, TMEM200B, NEK2, EPOR, RBM38, C2CD2L, CALCOCO1,
CROCC, LPL, KCTD17, JUNB, COL11A2, ARHGAP27, EGFL8, SYT6, CHDH, LZTS3, CPNE5, SMIM35, CYP2A6, KRT26, KCNAB1, POU3F1, ZNF354B, GABRD, CCNO, PLD5, HLA-DMB, ABLIM2, ANO3, CNST, OXGR1,
IL17RC, NGEF, PMEPA1, MYO3B, SEC14L3, ARL4D, AGO4, CDH9, HPCA, LRATD2, ITGA11, KCNK2, ADAMTSL5, PPARGC1B, CBR3, SLC38A5, GLYCTK, JCAD, DDIT4L
